# Troxerutin

Organism: Homo sapiens
Source: Enrichr library LINCS L1000 Chem Pert Consensus Sigs
Set type: genes differentially expressed after treatment with a drug or compound
Resource: https://maayanlab.cloud/sigcom-lincs/#/Download

Up-regulated or higher (239):
ABCG2, ADGRG6, ADM, ADSL, AKR7A2, ALDH1A1, ALOX15B, AMACR, ANKMY2, ARG2, ARHGAP32, ATF4, ATP5MC2, ATP6V1D, BAG3, BANP, BASP1, BBOX1, BET1, BEX3, BHLHE41, BLNK, BMP2K, C1QTNF3, CADM1,
CALML5, CAPN6, CD200, CD9, CDC45, CDC6, CDCP1, CENPU, CEP57, CGRRF1, CHMP6, CLGN, CNPY2, COCH, COL4A5, COMT, COPS7A, COPZ1, COQ2, CPVL, CRELD2, CRIP1, CSGALNACT1, CSRP2, CTSS,
CTSW, CWH43, CXADR, DACH1, DCTD, DDIT3, DDIT4, DDX10, DERA, DHRS11, DNAJA3, DNAJB1, DNAJB9, DNTT, DSG1, DYRK4, ECHDC2, EDN3, EIF5, ETNK1, EXO1, F2RL1, FABP7, FAM117A, FBXL14,
FGF13, FGFR3, FIS1, FKBP11, FKBP4, FOXG1, GAL, GATA6, GLA, GLIPR1, GNLY, GSAP, HEBP1, HERPUD1, HILPDA, HOMER3, HOPX, HPCAL1, HSPA1A, HSPA2, HSPA6, HSPB1, HYOU1, ICAM2, IFI27,
IGF2BP3, IL10RA, IL1R2, INPP4B, INTS13, ISG20, ITGAE, KBTBD11, KCNN2, LDHB, LMO2, LPAR1, LRP4, MAFB, MAGT1, MCAT, MCM5, MEIS2, MELK, MERTK, METTL9, MIA, MICAL2, MPHOSPH8, MPPED2,
MRPL40, MRPL46, MRPS11, MRPS35, MYO5C, NCK2, NDUFA6, NDUFA9, NEIL3, NEK3, NELL2, NETO2, NME4, NOX4, NPL, NR2F2, NUDT11, OAS1, OPN3, ORC5, P3H2, PAN2, PDE10A, PDE4B, PDE4D,
PDGFD, PGF, PHKA1, PHLDA1, PIAS1, PIGB, PIGG, PITPNC1, PLBD1, PLEKHA5, PLK2, PLN, PMM2, PNKP, POLE2, POLR2F, POLR2I, PPP1R3C, PPP2R3C, PRIM1, PRSS3, PSPH, PTGES3, PTGS2, PTPRK,
PWP1, QPCT, RAD51AP1, RAD51C, REG1A, REG3A, RFNG, RGS2, RNASE2, RNF128, RTCB, RXRA, RXYLT1, S100A10, SALL1, SAXO6, SCN3A, SCO2, SDF2L1, SEC61B, SEMA6A, SFRP1, SLC19A1, SLC35E3, SLC47A1,
SLC7A11, SLC7A7, SMPDL3A, SNAP23, SNX10, SP110, SPINK2, SPOCK1, SPR, ST13, STC1, STC2, STEAP1, STIMATE, TAPBPL, TBL1X, TCEAL9, TGFBI, THOC5, TIMM13, TMED3, TMEM158, TMEM38B, TOMM22, TPD52,
TRAPPC3, TRIB3, TRMT2B, TSPAN8, UBE2E3, UCHL1, UGDH, UQCR10, UQCR11, USP3, ZBED1, ZNF189, ZNF652, ZSCAN31

Down-regulated or lower (248):
BCKDHA, CYP1A2, PJA2, CXCL2, TNC, CRP, POU2AF1, COX7A1, TMOD1, HBB, S100A8, TTF1, TACSTD2, AK1, VAPA, RPIA, DSP, KDM5D, EMP1, IL6, LMNA, ADARB1, CYP2E1, LMNB1, TF,
ADH1B, TDO2, GPX3, SENP6, THAP12, SAMSN1, IER3, COL4A3, ANXA6, PTGIS, PLA2G2A, RRBP1, COL3A1, ITIH2, SPAG6, FOSB, CELSR2, ETFB, TFRC, DST, VDR, SEC14L1, MAP1B, CDC50A, APOL1,
NUP62, CXCL8, AHR, GOLIM4, NCOA3, WSB2, TAGLN, MEST, RCAN1, FGG, SFN, MXRA5, EIF1AY, LCN2, CCL2, JAG1, NDUFV2, RAB1B, CLASRP, ASS1, ASL, IFNGR1, COL1A2, AHNAK2, SDC4,
S100A9, LAPTM4B, CA12, STMN2, CCN2, COL5A1, HDAC6, SMAD7, AQP1, MAGEA3, POSTN, APOH, CCN1, SF3B2, RHOBTB3, NFAT5, TBCB, CEACAM5, COL1A1, RAB14, LAMC2, LOXL1, RNASE1, SCNN1A, SERPINE1,
GRB14, TMPRSS4, MFAP4, AGTR1, KRT14, SEH1L, PTP4A2, TENT4A, SCGB2A2, KRT17, F13A1, MUC1, SFTPA2, SERPIND1, HP, PDGFRA, SUSD4, ENC1, TMEM131L, PTX3, COL6A1, C9, MYBL2, C8B, SPTAN1,
ELF3, AGT, HNMT, FAM107A, TENM4, SCGB2A1, ANKRD12, CP, DCN, SDC2, PTGDS, CRISPLD2, RAB11FIP1, ACSL1, AMOTL2, UGCG, FEZ1, C1S, PPP4R1, ATP1A1, GBP1, DDX3Y, NNMT, DUSP6, PPA1,
GABRE, ASCL1, FOLR1, LAMP3, PIP, CPT1A, NTRK2, CCL21, TTC3, TPST1, HLTF, SELENBP1, FABP4, SPARCL1, NAV2, APOA1, SLC39A8, AZGP1, ARG1, LASP1, TP53BP2, FGF9, STAP1, CCL19, RPF1,
C3, CYP1B1, LEPR, SPTBN1, CDH11, GTF2E2, MUC5B, MMP7, CH25H, C7, NES, DDR2, SRPX, WSB1, FOXO4, OXSR1, C1R, NISCH, UCP2, SELENOP, KRT23, RND3, FERMT2, PTPN2, LTBP2,
APOA2, S100A7, IL1RAP, ACTA2, CCL20, LBP, AHSG, DEFB1, STEAP3, NACC2, RCAN2, RAP1A, CFB, OLFM1, FTSJ1, ORM1, KLF5, ZFP36, APMAP, MARCKS, SUSD6, ECD, RGS4, RBP4, MAGEA6,
AKR1C2, EIF4G1, DNM1, UBL3, CDK14, SERPINF1, PLXNB1, SLPI, TFF1, C4BPA, HADHB, ABCA8, KRT16, EFHD1, KRT7, LUM, PTPN6, GPNMB, HAMP, PROS1, ACKR3, NNT, SFTPC
